# CRCGN013_HEPG2_24H:P18

Organism: Homo sapiens
Source: Harmonizome dataset Carcinogenome Chemical Perturbation Carcinogenicity Signatures
Set type: small molecule perturbation
Association: gene-small molecule perturbation associations by differential expression of gene following small molecule perturbation
Measurement: gene expression by L1000 assay

methoxychlor 0.63 um perturbation at 24 h in HEPG2 (Carcinogenome)

Increased expression (20):
ABCC5, MAMLD1, LCN2, CIAO3, E2F2, CHN1, CARMIL1, ADRB2, ADAT1, ABHD6, SFTPB, MAPKAPK5, USP6NL, CTSL, GPATCH8, TBP, DNAJB2, NUP133, GSTZ1, TIAM1

Decreased expression (22):
MAPK13, ZNF586, OXA1L, CDC20, VAT1, COG7, SUPV3L1, CCNB1, DUSP6, TLR4, PPP2R3C, CTSD, PKIG, ABCA6, FBXO7, SAV1, RCBTB2, TCEAL4, P2RX7, AGTR1, ZNF208, ZNF134
